# Pycard KO mouse GSE25205 sample 2680

Organism: Mus musculus
Source: Enrichr library Gene Perturbations from GEO
Set type: genes differentially expressed after knockdown, knockout, mutation or overexpression of the named gene
Resource: http://www.ncbi.nlm.nih.gov/geo/

Up-regulated or higher (377):
1700001L05Rik, 1700001O22Rik, 1700009N14Rik, 1700010D01Rik, 1700013G24Rik, 1700016H13Rik, 1700016P04Rik, 1700019A02Rik, 1700019M22Rik, 1700029H14Rik, 1700034E13Rik, 1700066D14Rik, 1700129C05Rik, 2610318N02Rik, 4930403D09Rik, 4930414N08Rik, 4930544G11Rik, 4930571K23Rik, 4933411K16Rik, 6030422H21Rik, A130009I22Rik, Abat, Ackr3, Acsbg1, Actl7b,
Actl9, Actrt2, Adad1, Adam3, Adam5, Adgra2, Ahsp, AI507597, Akap19, Akap4, Alas2, Aldh1a2, Allc, Anpep, Dao, Apold1, Aqp1, Armc12, Arpc3, Asb17, AU015738, B4galnt2, BC051142, BC061195, BC100451,
Bcl3, Bcl6, Bex1, Bmyc, C130057M05Rik, Ca2, Cabs1, Cadm1, Calml3, Capza3, Cass4, Cby2, Ccdc179, Ccl2, Ccn1, Ccn2, Ccn5, Ccr2, Ccser2, Cdc42ep3, Cdh16, Cdk20, Cdkl4, Cdr2, Cdrt4,
Cebpd, Celsr1, Cetn1, Cfap126, Cfap144, Cfap206, Cfap276, Cfap65, Cfap97d1, Cfi, Chil3, Chn1, Cimip4, Cldn2, Cldn5, Clec2d, Clec2m, Clic6, Cmtm2a, Cox6b2, Cox7b2, Coxfa4l2, Coxfa4l3, Creb3l1, Crisp2,
Csprs, Cst8, Ct55, Cxcl10, Cxcl2, Cyp26b1, Cyp2c23, Cypt1, Cypt12, D630039A03Rik, Daxx, Dcdc2a, Dclk3, Ddah1, Ddit4, Ddx25, Ddx4, Defb29, Depp1, Dhcr7, Dkkl1, Dll1, Dmkn, Dnaaf1, Dnaja4,
Dnajb3, Dnajc5b, Dnajc9, Dppa3, Drc12, Dusp1, Dusp9, Efcab7, Ehd3, Enkur, Enpep, Erdr1x, Errfi1, Fabp9, Fam107a, Fam110c, Fam229b, Fam89a, Fbp1, Fbp2, Fcor, Fgfbp3, Fhip1a, Fhl5, Folh1,
Gabrr2, Galntl5, Gapdhs, Garin2, Garin5a, Gdpd3, Ggnbp1, Gipc2, Gjb3, Gk2, Gm128, Gm8350, Gpc4, Gpr50, Gsg1, Gstm5, Gtf2a1l, Gtsf1, Gtsf1l, H1f7, H1f9, H2-Q4, H2AFB1, H2al1m, H2al3,
H2bl1, Hmgb4, Hpx, Hspa1l, Hspa2, Hspb7, Hspb9, Ide, Igfals, Igfbp1, Igfbp2, Igfbp3, Il13ra2, Insl3, Iqcf1, Iqcf3, Iqcf5, Irs3, Irx3, Itga5, Itgax, Iyd, Kcna5, Kcnj15, Kcnk4,
Klhl10, Lamb3, Lat, Lcn2, Ldhal6b, Ldhc, Liat1, Lkaaear1, LOC100038947, LOC102631981, Lpin3, Lrrc34, Lrrc51, Lypd4, Mael, Mafb, Maff, Mal2, Marchf11, Mbd1, Mc2r, Mcf2l, Mela, Micall2, Misfa,
Mlf1, Mmp19, Mmp3, Mmp7, Mns1, Morn5, Mroh4, Ms4a20, Mt1, Nepn, Nfil3, Nnt, Npm3, Nradd, Nrip2, Nt5c1b, Odf1, Odf2, Or51e1, Orm2, P3r3urf, Pabpc2, Pabpc6, Pacrg, Pak3,
Papolb, Pdcl2, Pde2a, Pde9a, Pdzk1, Pecam1, Per1, Pgam2, Ggt1, Pgk2, Pgm5, Pierce1, Pla2g5, Plppr4, Plscr2, Pom121l2, Ppil6, Ppp1r14bl, Prkcq, Prm1, Prm2, Prm3, Prps1l1, Prss39, Prss59,
Ptger2, Pvalb, Qpct, Qrich2, Rab4a, Rasl2-9, Rbakdn, Resf1, Rgs1, Riiad1, Rimbp3, Cck, Rmst, Rnf125, Rnf32, Ropn1, Ropn1l, Rpl39l, Rsph1, S100a7l2, S100a8, S1pr1, Saa3, Sack1f, Scg3,
Scp2d1, Sec23ip, Sema3g, Serpina3m, Sfrp5, Shank3, Sik1, Slc10a6, Slc13a4, Slc7a9, Smcp, Sod3, Sox17, Spa17, Spag6, Spata19, Spata21, Spata3, Spata33, Spata4, Specc1, Speer1a, Spem1, Spmip5, Spmip9,
Spry1, Spz1, Ssty2, Stab2, Stard10, Stard6, Stbd1, Susd4, Syce1, Tatdn2, Tbc1d21, Tcfl5, Tcp10a, Tcp11, TCTE3, Tdrg1, Tekt1, Tex48, Tfr2, Tgm2, Tie1, Tm4sf4, Tmbim7, Tmem212, Tmem247,
Tmem88, Tmt1b, Tnp1, Tnp2, Tpcn2, Tph2, Trappc3, Trav9d-3, Trdn, Tsc22d3, Tsga8, Tspan33, Tssk2, Tssk6, Tuba3a, Tulp2, Txndc2, Ube2u, Ugt3a2, Vash1, Vgll3, Wdfy1, Wfdc21, Wif1, Xylb,
Zbbx, Znrf4

Down-regulated or lower (222):
2700070H01Rik, 8030447M02Rik, 9630013D21Rik, Aatk, Acta1, Adam33, Adam7, Akr1c19, Angptl8, Apoa2, Apod, Asb11, Asb2, Atp10b, AU015263, Azgp1, B3gnt8, B830007D08Rik, BC017158, BC035044, BC048679, Bcl2l12, Bmp4, C4bp, Ca1,
Ca3, Ca6, Carmil3, Cartpt, Cbr2, Ccdc3, Ccl5, Ccl8, Cd163, Cd2, Cd209b, Cd209d, Cd209f, Cd209g, Cd3d, Cd3g, Cd5, Cd5l, Cd69, Cd8b1, Ceacam10, Ces1d, Ces1f, Ces5a, Cidea,
Clca2, Cldn4, Cldn8, Clec2i, Clec4n, Cma1, Cox8b, Cpa3, Cpxm2, Crisp1, Cst7, Ctse, Ctsw, Cuzd1, Cwh43, Cxcl13, Cxcl9, Cxcr3, Cyp20a1, Cyp2e1, Cyp2f2, Cytl1, D430019H16Rik, D530037H12Rik, Dbp,
Defb1, Defb11, Defb2, Depdc7, Dock2, Egr1, Entpd4, Hlf, Eppin, Fabp1, Fahd1, Fancb, Fcer1a, Fcna, Fcrl2, Ffar4, Fgf7, Foxa1, Fxyd3, G530011O06Rik, Gata2, Gdf10, Gem, Glb1l3, Gldc,
Gm16867, Gm4988, Grb14, Gsta4, Gstt1, Gxylt2, Gzmk, Hoxa10, Id1, Id2, Ifi209, Ifit3, Igf1it, Igkj1, Igkv14-111, Iglc3, Iglv1, Igtp, Iigp1b, Il33, Inmt, Itgal, Itgbl1, Jchain, Khdc1c,
Klra9, Klrd1, Krt18, Krt7, Lck, Lmo1, Lonrf1, Lpar6, Lratd2, Lrmda, Ltb, Ltf, Ly6d, Ly6f, Mal, Mcpt4, Mir100hg, Mogat1, Ms4a4b, Ms4a4c, Mthfd1l, Nat8l, Negr1, Nes, Nipal2,
Nkg7, Npy, Nrn1, Oas2, Odam, Ogn, Omd, P2ry10, P2ry12, Pank1, Pate6, Pax8, Pcp4, Pdgfd, Pdgfrl, Per3, Perp, Pla2g2d, Plac8, Pon1, Ppargc1b, Ptprcap, Pwwp3b, Pycard, Rab25,
Ramp3, Ranbp3l, Reln, Rims1, Ripk4, Rnase2a, S100b, Scin, Sec14l2, Serpina1c, Serpina1f, Serpina3g, Serpinb9b, Sertad4, Slc13a2, Slc25a37, Slc2a13, Slc40a1, Slfn8, Slpi, Slx1b, Snai2, Sox18, Spink10, Spink8,
Sprr1a, Sprr2a1, Sptssb, Synm, Tbc1d10c, Tcrb-J, Tgtp1, Tmed6, Tnfrsf17, Tnnt2, Tpd52l1, Traf1, Tslp, Ucp1, Upk3a, Usp18, Vnn3, Vsig10, Wfdc15b, Wfdc2, Wfdc6a, Zfp696

Study: GSE25205
